Organism: Homo sapiens
Source: Harmonizome dataset Tahoe Therapeutics Tahoe 100M Perturbation Atlas
Set type: drug perturbation
Association: gene-drug perturbation associations by differential expression of gene following drug perturbation
Measurement: gene expression by RNA-seq

Increased expression (100):
- ZSWIM6 (zinc finger SWIM-type containing 6)
- ITGA2 (integrin subunit alpha 2)
- HMGA2 (high mobility group AT-hook 2)
- POTEF (POTE ankyrin domain family member F)
- MT2A (metallothionein 2A)
- INTS6 (integrator complex subunit 6)
- EGFR (epidermal growth factor receptor)
- PLOD2 (procollagen-lysine,2-oxoglutarate 5-dioxygenase 2)
- HIVEP2 (HIVEP zinc finger 2)
- BICD1 (BICD cargo adaptor 1)
- ELOF1 (elongation factor 1)
- TAOK3 (TAO kinase 3)
- IRAK2 (interleukin 1 receptor associated kinase 2)
- FNDC3B (fibronectin type III domain containing 3B)
- HERC4 (HECT and RLD domain containing E3 ubiquitin protein ligase 4)
- AKAP9 (A-kinase anchoring protein 9)
- ITPR3 (inositol 1,4,5-trisphosphate receptor type 3)
- CAPRIN2 (caprin family member 2)
- FTL (ferritin light chain)
- KCNMA1 (potassium calcium-activated channel subfamily M alpha 1)
- AGAP1 (ArfGAP with GTPase domain, ankyrin repeat and PH domain 1)
- NR3C1 (nuclear receptor subfamily 3 group C member 1)
- PRR16 (proline rich 16)
- RNASEH2A (ribonuclease H2 subunit A)
- WSB1 (WD repeat and SOCS box containing 1)
- ZFP36L1 (ZFP36 like 1 zinc finger CCCH-type)
- S100A9 (S100 calcium binding protein A9)
- RPL26 (ribosomal protein L26)
- HLA-A (major histocompatibility complex, class I, A)
- LPP (LIM domain containing preferred translocation partner in lipoma)
- CTNNB1 (catenin beta 1)
- FMNL2 (formin like 2)
- SMAD6 (SMAD family member 6)
- SLCO4A1 (solute carrier organic anion transporter family member 4A1)
- FHIT (fragile histidine triad diadenosine triphosphatase)
- USP47 (ubiquitin specific peptidase 47)
- PKP4 (plakophilin 4)
- PMEPA1 (prostate transmembrane protein, androgen induced 1)
- PSD3 (pleckstrin and Sec7 domain containing 3)
- NPAS2 (neuronal PAS domain protein 2)
- RPL31 (ribosomal protein L31)
- NRG1 (neuregulin 1)
- RERE (arginine-glutamic acid dipeptide repeats)
- MAP4K4 (mitogen-activated protein kinase kinase kinase kinase 4)
- CAMSAP2 (calmodulin regulated spectrin associated protein family member 2)
- FOXO1 (forkhead box O1)
- CEMIP2 (cell migration inducing hyaluronidase 2)
- NALF1 (NALCN channel auxiliary factor 1)
- RPS29 (ribosomal protein S29)
- ARID4A (AT-rich interaction domain 4A)
- TRA2A (transformer 2 alpha homolog)
- NAV2 (neuron navigator 2)
- DSPP (dentin sialophosphoprotein)
- CMIP (c-Maf inducing protein)
- RPL37A (ribosomal protein L37a)
- NCOR2 (nuclear receptor corepressor 2)
- WARS1 (tryptophanyl-tRNA synthetase 1)
- RSF1 (remodeling and spacing factor 1)
- BAIAP2L1 (BAR/IMD domain containing adaptor protein 2 like 1)
- PLCB1 (phospholipase C beta 1)
- CD55 (CD55 molecule (Cromer blood group))
- KIRREL1 (kirre like nephrin family adhesion molecule 1)
- LOC102724023 (glutamine amidotransferase class 1 domain containing 3B)
- SPOCK1 (SPARC (osteonectin), cwcv and kazal like domains proteoglycan 1)
- RPS11 (ribosomal protein S11)
- EXT1 (exostosin glycosyltransferase 1)
- MAML2 (mastermind like transcriptional coactivator 2)
- RBMS3 (RNA binding motif single stranded interacting protein 3)
- TNRC18 (trinucleotide repeat containing 18)
- CAB39 (calcium binding protein 39)
- RPS13 (ribosomal protein S13)
- SENP6 (SUMO specific peptidase 6)
- MTR (5-methyltetrahydrofolate-homocysteine methyltransferase)
- SYAP1 (synapse associated protein 1)
- SHB (SH2 domain containing adaptor protein B)
- FN1 (fibronectin 1)
- MYH9 (myosin heavy chain 9)
- DOCK4 (dedicator of cytokinesis 4)
- AFG2A (AAA ATPase AFG2A)
- SCAMP1 (secretory carrier membrane protein 1)
- MGAT5 (alpha-1,6-mannosylglycoprotein 6-beta-N-acetylglucosaminyltransferase)
- EXOC4 (exocyst complex component 4)
- CCNK (cyclin K)
- BAZ2B (bromodomain adjacent to zinc finger domain 2B)
- SMURF1 (SMAD specific E3 ubiquitin protein ligase 1)
- ISG15 (ISG15 ubiquitin like modifier)
- CDK14 (cyclin dependent kinase 14)
- UBR2 (ubiquitin protein ligase E3 component n-recognin 2)
- IFI6 (interferon alpha inducible protein 6)
- TBC1D8 (TBC1 domain family member 8)
- STK39 (serine/threonine kinase 39)
- RPS4X (ribosomal protein S4 X-linked)
- CEMIP (cell migration inducing hyaluronidase 1)
- PCBD2 (pterin-4 alpha-carbinolamine dehydratase 2)
- DENND5B (DENN domain containing 5B)
- RABGEF1 (RAB guanine nucleotide exchange factor 1)
- ABHD18 (abhydrolase domain containing 18)
- FTO (FTO alpha-ketoglutarate dependent dioxygenase)
- RIOK3 (RIO kinase 3)
- KIF21A (kinesin family member 21A)

Decreased expression (100):
- VIM (vimentin)
- TAF1D (TATA-box binding protein associated factor, RNA polymerase I subunit D)
- GAPDH (glyceraldehyde-3-phosphate dehydrogenase)
- NEDD4 (NEDD4 E3 ubiquitin protein ligase)
- ZNF292 (zinc finger protein 292)
- YBX3 (Y-box binding protein 3)
- ANKRD28 (ankyrin repeat domain 28)
- WAC (WW domain containing adaptor with coiled-coil)
- CANX (calnexin)
- ERRFI1 (ERBB receptor feedback inhibitor 1)
- TXNRD1 (thioredoxin reductase 1)
- GNAS (GNAS complex locus)
- SMC4 (structural maintenance of chromosomes 4)
- HSPA5 (heat shock protein family A (Hsp70) member 5)
- NUP58 (nucleoporin 58)
- TPM4 (tropomyosin 4)
- ANXA2 (annexin A2)
- BZW1 (basic leucine zipper and W2 domains 1)
- RBM39 (RNA binding motif protein 39)
- OSMR (oncostatin M receptor)
- PALM2AKAP2 (PALM2 and AKAP2 fusion)
- IGFBP3 (insulin like growth factor binding protein 3)
- COPB1 (coat protein complex I subunit beta 1)
- AHNAK (AHNAK nucleoprotein)
- TAS2R14 (taste 2 receptor member 14)
- GBE1 (1,4-alpha-glucan branching enzyme 1)
- SEPTIN7 (septin 7)
- ASXL1 (ASXL transcriptional regulator 1)
- BIRC6 (baculoviral IAP repeat containing 6)
- SMYD3 (SET and MYND domain containing 3)
- NAP1L1 (nucleosome assembly protein 1 like 1)
- SPAG9 (sperm associated antigen 9)
- PPFIA1 (PPFI scaffold protein A1)
- BIRC3 (baculoviral IAP repeat containing 3)
- TMEM123 (transmembrane protein 123)
- NIPBL (NIPBL cohesin loading factor)
- SEMA4B (semaphorin 4B)
- LOC112694756 (uncharaterized LOC112694756)
- ATM (ATM serine/threonine kinase)
- LCORL (ligand dependent nuclear receptor corepressor like)
- SNX14 (sorting nexin 14)
- NF1 (neurofibromin 1)
- LDHA (lactate dehydrogenase A)
- EIF2S2 (eukaryotic translation initiation factor 2 subunit beta)
- PTMA (prothymosin alpha)
- TRIO (trio Rho guanine nucleotide exchange factor)
- NAMPT (nicotinamide phosphoribosyltransferase)
- NT5E (5'-nucleotidase ecto)
- CEP290 (centrosomal protein 290)
- DERA (deoxyribose-phosphate aldolase)
- UQCC1 (ubiquinol-cytochrome c reductase complex assembly factor 1)
- IQGAP1 (IQ motif containing GTPase activating protein 1)
- NCEH1 (neutral cholesterol ester hydrolase 1)
- CDYL (chromodomain Y like)
- MARK3 (microtubule affinity regulating kinase 3)
- NPM1 (nucleophosmin 1)
- PGK1 (phosphoglycerate kinase 1)
- MAPKAP1 (MAPK associated protein 1)
- ZMYND8 (zinc finger MYND-type containing 8)
- WDR45B (WD repeat domain 45B)
- PKM (pyruvate kinase M1/2)
- ECT2 (epithelial cell transforming 2)
- PJA2 (praja ring finger ubiquitin ligase 2)
- STRN3 (striatin 3)
- TAF15 (TATA-box binding protein associated factor 15)
- RBPJ (recombination signal binding protein for immunoglobulin kappa J region)
- ZCCHC7 (zinc finger CCHC-type containing 7)
- TM4SF1 (transmembrane 4 L six family member 1)
- CRY1 (cryptochrome circadian regulator 1)
- ERC2 (ELKS/RAB6-interacting/CAST family member 2)
- ARPC2 (actin related protein 2/3 complex subunit 2)
- RRBP1 (ribosome binding protein 1)
- DIAPH3 (diaphanous related formin 3)
- TMEM131 (transmembrane protein 131)
- CHD1 (chromodomain helicase DNA binding protein 1)
- UACA (uveal autoantigen with coiled-coil domains and ankyrin repeats)
- AHCTF1 (AT-hook containing transcription factor 1)
- BDP1 (BDP1 general transcription factor IIIB subunit)
- LRPPRC (leucine rich pentatricopeptide repeat containing)
- PBX3 (PBX homeobox 3)
- PABPC1 (poly(A) binding protein cytoplasmic 1)
- HNRNPU (heterogeneous nuclear ribonucleoprotein U)
- YBX1 (Y-box binding protein 1)
- PPP2CA (protein phosphatase 2 catalytic subunit alpha)
- MARCHF6 (membrane associated ring-CH-type finger 6)
- PHF20 (PHD finger protein 20)
- ABL1 (ABL proto-oncogene 1, non-receptor tyrosine kinase)
- HNRNPC (heterogeneous nuclear ribonucleoprotein C)
- TRPC4AP (transient receptor potential cation channel subfamily C member 4 associated protein)
- NUCKS1 (nuclear casein kinase and cyclin dependent kinase substrate 1)
- SETD5 (SET domain containing 5)
- HNRNPH1 (heterogeneous nuclear ribonucleoprotein H1)
- VPS13A (vacuolar protein sorting 13 homolog A)
- CEP95 (centrosomal protein 95)
- ITCH (itchy E3 ubiquitin protein ligase)
- SMC5 (structural maintenance of chromosomes 5)
- NR6A1 (nuclear receptor subfamily 6 group A member 1)
- KIAA1328 (KIAA1328)
- GOLGA4 (golgin A4)
- IARS1 (isoleucyl-tRNA synthetase 1)

Gene set: Aliskiren_SW 1271
Aliskiren perturbation in SW 1271 cell line (Tahoe Therapeutics)
